Organism: Homo sapiens
Source: Enrichr library LINCS L1000 Chem Pert
Set type: genes differentially expressed after treatment with a drug or compound
Resource: https://clue.io/

Up-regulated or higher (71):
- AASS (aminoadipate-semialdehyde synthase)
- ABCA4 (ATP binding cassette subfamily A member 4)
- ADH5 (alcohol dehydrogenase 5 (class III), chi polypeptide)
- AGK (acylglycerol kinase)
- AK2 (adenylate kinase 2)
- ALDH3A2 (aldehyde dehydrogenase 3 family member A2)
- AMT (aminomethyltransferase)
- AMZ2 (archaelysin family metallopeptidase 2)
- ANGPTL2 (angiopoietin like 2)
- ANXA11 (annexin A11)
- APOE (apolipoprotein E)
- APOO (apolipoprotein O)
- APPBP2 (amyloid beta precursor protein binding protein 2)
- BIRC5 (baculoviral IAP repeat containing 5)
- BSPRY (B-box and SPRY domain containing)
- C5 (complement C5)
- CACNG5 (calcium voltage-gated channel auxiliary subunit gamma 5)
- CDC25B (cell division cycle 25B)
- CDHR1 (cadherin related family member 1)
- CENPC (centromere protein C)
- COL11A2 (collagen type XI alpha 2 chain)
- COPZ2 (coat protein complex I subunit zeta 2)
- CRISP1 (cysteine rich secretory protein 1)
- CRTC3 (CREB regulated transcription coactivator 3)
- CRY2 (cryptochrome circadian regulator 2)
- CYLD (CYLD lysine 63 deubiquitinase)
- DBH (dopamine beta-hydroxylase)
- DBT (dihydrolipoamide branched chain transacylase E2)
- DDX18 (DEAD-box helicase 18)
- DDX4 (DEAD-box helicase 4)
- DERA (deoxyribose-phosphate aldolase)
- DMP1 (dentin matrix acidic phosphoprotein 1)
- DOCK5 (dedicator of cytokinesis 5)
- DPT (dermatopontin)
- DTL (denticleless E3 ubiquitin protein ligase adapter)
- DUSP5 (dual specificity phosphatase 5)
- EDA (ectodysplasin A)
- EML3 (EMAP like 3)
- EPOR (erythropoietin receptor)
- ERLIN1 (ER lipid raft associated 1)
- FAXDC2 (fatty acid hydroxylase domain containing 2)
- FOXC2 (forkhead box C2)
- GRN (granulin precursor)
- GULP1 (GULP PTB domain containing engulfment adaptor 1)
- HFE (homeostatic iron regulator)
- HNF4G (hepatocyte nuclear factor 4 gamma)
- HOMER2 (homer scaffold protein 2)
- HSPH1 (heat shock protein family H (Hsp110) member 1)
- ITPR1 (inositol 1,4,5-trisphosphate receptor type 1)
- KCNK1 (potassium two pore domain channel subfamily K member 1)
- KLHL21 (kelch like family member 21)
- LAP3 (leucine aminopeptidase 3)
- LOXL1 (lysyl oxidase like 1)
- MELK (maternal embryonic leucine zipper kinase)
- MLN (motilin)
- MYLK (myosin light chain kinase)
- NOTCH1 (notch receptor 1)
- NREP (neuronal regeneration related protein)
- PCGF2 (polycomb group ring finger 2)
- PHGDH (phosphoglycerate dehydrogenase)
- POU5F1P4 (POU class 5 homeobox 1 pseudogene 4)
- PPP1R17 (protein phosphatase 1 regulatory subunit 17)
- PSMA2 (proteasome 20S subunit alpha 2)
- PTK2B (protein tyrosine kinase 2 beta)
- RBM15B (RNA binding motif protein 15B)
- REG1CP (regenerating family member 1 gamma, pseudogene)
- SORBS3 (sorbin and SH3 domain containing 3)
- SUB1 (SUB1 regulator of transcription)
- SYNGR3 (synaptogyrin 3)
- TFDP1 (transcription factor Dp-1)
- UBE3B (ubiquitin protein ligase E3B)

Down-regulated or lower (50):
- ACOX1 (acyl-CoA oxidase 1)
- ADA (adenosine deaminase)
- ANK2 (ankyrin 2)
- ART3 (ADP-ribosyltransferase 3 (inactive))
- ASB4 (ankyrin repeat and SOCS box containing 4)
- ASPN (asporin)
- ATP2B3 (ATPase plasma membrane Ca2+ transporting 3)
- BAD (BCL2 associated agonist of cell death)
- BAHCC1 (BAH domain and coiled-coil containing 1)
- BNIP3 (BCL2 interacting protein 3)
- BNIP3L (BCL2 interacting protein 3 like)
- CACNB2 (calcium voltage-gated channel auxiliary subunit beta 2)
- CAPG (capping actin protein, gelsolin like)
- CCDC144A (coiled-coil domain containing 144A)
- CCN2 (cellular communication network factor 2)
- CD24 (CD24 molecule)
- CLIC4 (CLIC family member 4)
- CMAS (cytidine monophosphate N-acetylneuraminic acid synthetase)
- CNOT7 (CCR4-NOT transcription complex subunit 7)
- COPB2 (coat protein complex I subunit beta 2)
- COPZ1 (coat protein complex I subunit zeta 1)
- COX7C (cytochrome c oxidase subunit 7C)
- CPA2 (carboxypeptidase A2)
- CTSE (cathepsin E)
- DUSP7 (dual specificity phosphatase 7)
- GUF1 (GTP binding elongation factor GUF1)
- HESX1 (HESX homeobox 1)
- IL16 (interleukin 16)
- KAZALD1 (Kazal type serine peptidase inhibitor domain 1)
- KCNH4 (potassium voltage-gated channel subfamily H member 4)
- KLHDC8A (kelch domain containing 8A)
- KLK13 (kallikrein related peptidase 13)
- L1CAM (L1 cell adhesion molecule)
- LYST (lysosomal trafficking regulator)
- MACF1 (microtubule actin crosslinking factor 1)
- MAPKAPK2 (MAPK activated protein kinase 2)
- MFNG (MFNG O-fucosylpeptide 3-beta-N-acetylglucosaminyltransferase)
- NPEPL1 (aminopeptidase like 1)
- NRCAM (neuronal cell adhesion molecule)
- PGM5 (phosphoglucomutase 5)
- PLCB3 (phospholipase C beta 3)
- PLEKHH3 (pleckstrin homology, MyTH4 and FERM domain containing H3)
- PLPP3 (phospholipid phosphatase 3)
- PLS1 (plastin 1)
- PMS2P5 (PMS1 homolog 2, mismatch repair system component pseudogene 5)
- QTGAL (queuosine-tRNA galactosyltransferase)
- SMNDC1 (survival motor neuron domain containing 1)
- TEAD3 (TEA domain transcription factor 3)
- TFEB (transcription factor EB)
- WASHC3 (WASH complex subunit 3)

Set: CPC012 VCAP 6H-k784-3187-10.0
